Silenced gene: NDUFV3
Species: Homo sapiens
Database: CM4AI KOLF21J CRISPRi Gene Perturbation Atlas, Harmonizome

Up-regulated genes (223):
ABCA4, ABCC3, ACADL, ADAP1, ADGRG3, ADGRV1, ADTRP, AGPS, ALAS2, ANGEL2, ANKRD62, ANXA1, APBB3, APOBEC4, ARHGAP20, ARHGAP35, ARHGAP40, ARL5B, ARMH1, ASB9, ATOH1, ATP13A5, ATP1A4, B4GALNT1, BCAS1,
BPIFB1, BRAP, BTK, C19orf85, C3, C4orf51, CABCOCO1, CALHM2, CCDC125, CCDC170, CD8B, CDC7, CDK20, CELA1, CEP126, CES4A, CFAP126, CFAP90, CFB, CFDP1, CFHR5, CHST5, CLASRP, CLEC16A, CLEC20A,
CLEC6A, CLIC5, CNTN6, CTSV, CXCR4, CYP26C1, CYP2C8, CYP2F1, DBH, DCAF12L1, DNAAF1, DUSP13B, DYDC1, EBI3, EDAR, EFCAB9, EID3, EIF2S3B, ELFN2, FABP4, FAM186A, FANK1, FCN3, FGD5, FOXA1,
FOXC1, FOXP3, FRK, FYB2, GABRA2, GABRR1, GAD2, GK3, GOLGA8T, GPR12, GPR150, GPR52, GPR75, H1-1, H1-6, H4C11, HAUS1, HAUS2, HES4, HINFP, HSD17B14, IGFL3, IMPG2, INHBB, ITGAD,
IZUMO3, KCNA3, KHDC3L, KIAA1217, KRI1, LCN10, LMX1B, LRP2, LRRC40, LRRC73, LRRIQ4, LURAP1L, MAPK1, MID2, MSN, MTARC2, MYBPHL, MYOM3, NANOS3, NAPSA, NBEAL1, NFE2, NHS, NLK, NLRP3,
NPIPB7, NPIPB9, NR4A3, NRXN1, NT5C1A, NXPE4, NYX, ODAD2, OLIG1, OOSP1, OPN1SW, OR51M1, OR52A5, OR6B1, OXER1, PARVG, PCDHB4, PCDHGA3, PCK1, PEAK3, PENK, PI4K2A, PKD2L1, PLA2G2C, PLB1,
PLEK2, PLEKHN1, PLET1, PNMA5, POM121L2, PPP1R12B, PRKAG2, PROP1, PRR18, PRR35, PSEN1, PTGER2, PXT1, RABL2B, RAG2, RAMP3, RASSF10, RDH16, RFPL3, RGPD4, RGS11, RNF113B, RNF222, RP1, RPA3,
RRAD, SCFD2, SERPINE2, SLC17A7, SLC17A8, SLC22A25, SLC35G5, SLC36A3, SMIM23, SMLR1, SOX21, SPACDR, SPDYE2B, SPNS2, SSTR1, STEAP4, STOM, STT3B, SYCP2, TBPL2, TEKTL1, TEX101, TFCP2L1, TMCC3, TMEM11,
TMEM132C, TMEM267, TMEM86A, TMEM86B, TTC38, TTLL8, TUNAR, USH1C, VCX, VMO1, VSIG10L2, VTCN1, VWF, WNT7B, XPNPEP2, XRN2, ZBTB17, ZFYVE28, ZMAT4, ZNF283, ZNF555, ZNF560, ZNF592
